Set: CRCGN017_MCF10A.TP53.M_24H:M17
Species: Homo sapiens
Database: Harmonizome dataset Carcinogenome Chemical Perturbation Carcinogenicity Signatures
Description: benzo[c]phenanthrene 34.07 um perturbation at 24 h in MCF10A.TP53.M (Carcinogenome)
Set type: small molecule perturbation
Association: gene-small molecule perturbation associations by differential expression of gene following small molecule perturbation
Measurement: gene expression by L1000 assay

Increased expression (11):
- STAP2 (signal transducing adaptor family member 2)
- VAV3 (vav guanine nucleotide exchange factor 3)
- AGR2 (anterior gradient 2, protein disulphide isomerase family member)
- LGMN (legumain)
- USP7 (ubiquitin specific peptidase 7)
- CGRRF1 (cell growth regulator with ring finger domain 1)
- RBP4 (retinol binding protein 4)
- NR3C1 (nuclear receptor subfamily 3 group C member 1)
- YTHDF1 (YTH N6-methyladenosine RNA binding protein F1)
- RXYLT1 (ribitol xylosyltransferase 1)
- IQGAP2 (IQ motif containing GTPase activating protein 2)

Decreased expression (5):
TLK2, HMG20B, GRWD1, SUPV3L1, STRADA
